# GSE244072_5_v_9_tfeb_mouse

Organism: Mus musculus (genes given as human orthologs)
Source: Harmonizome dataset RummaGEO Gene Perturbation Signatures
Set type: gene perturbation
Association: gene-gene perturbation associations by differential expression of genes across RNA-seq samples from NCBI GEO
Measurement: gene expression by RNA-seq

cagg cre control kidney replicate mixed wild type none vs ksp cre tfeb ko kidney replicate mixed none (RummaGEO, )

Decreased expression (45):
- ADAMTS17 (ADAM metallopeptidase with thrombospondin type 1 motif 17)
- FOXM1 (forkhead box M1)
- SPARC (secreted protein acidic and cysteine rich)
- KIF20B (kinesin family member 20B)
- NYNRIN (NYN domain and retroviral integrase containing)
- CCNA2 (cyclin A2)
- SLC5A12 (solute carrier family 5 member 12)
- EIF4EBP2 (eukaryotic translation initiation factor 4E binding protein 2)
- MCAM (melanoma cell adhesion molecule)
- TOP2A (DNA topoisomerase II alpha)
- FOXD3 (forkhead box D3)
- HMMR (hyaluronan mediated motility receptor)
- MFAP2 (microfibril associated protein 2)
- HELLS (helicase, lymphoid specific)
- AURKA (aurora kinase A)
- RCC1 (regulator of chromosome condensation 1)
- C1QTNF6 (C1q and TNF related 6)
- MMP2 (matrix metallopeptidase 2)
- IQGAP3 (IQ motif containing GTPase activating protein 3)
- VASH1 (vasohibin 1)
- RACGAP1 (Rac GTPase activating protein 1)
- PXDN (peroxidasin)
- IGF2R (insulin like growth factor 2 receptor)
- KNL1 (kinetochore scaffold 1)
- RAD51AP1 (RAD51 associated protein 1)
- TLR8 (toll like receptor 8)
- FANCD2 (FA complementation group D2)
- RHOBTB2 (Rho related BTB domain containing 2)
- ESCO2 (establishment of sister chromatid cohesion N-acetyltransferase 2)
- MMP14 (matrix metallopeptidase 14)
- ARMCX4 (armadillo repeat containing X-linked 4)
- TRPC3 (transient receptor potential cation channel subfamily C member 3)
- SLC39A3 (solute carrier family 39 member 3)
- ARHGAP11A (Rho GTPase activating protein 11A)
- MASTL (microtubule associated serine/threonine kinase like)
- AURKB (aurora kinase B)
- CCN3 (cellular communication network factor 3)
- CACNG5 (calcium voltage-gated channel auxiliary subunit gamma 5)
- ZNF483 (zinc finger protein 483)
- AGTR1 (angiotensin II receptor type 1)
- ANLN (anillin, actin binding protein)
- COL4A2 (collagen type IV alpha 2 chain)
- CDC6 (cell division cycle 6)
- LAMC1 (laminin subunit gamma 1)
- MELK (maternal embryonic leucine zipper kinase)

Study: GSE244072
Link: https://rummageo.com/term-search?q=GSE244072
